Perturb_721_KO_INTS6_SRP299240
Homo sapiens, Harmonizome dataset PerturbAtlas Signatures of Differentially Expressed Genes for Gene Perturbations

KO perturbation targeting INTS6 in acute myeloid leukemia cell THP-1 cell line (Study accession: SRP299240) (PerturbAtlas)

Set type: gene perturbation
Association: gene-gene perturbation associations by differential expression of gene A following perturbation of gene B
Measurement: gene expression by RNA-seq

Increased expression (10):
PRICKLE3 POLR2B GFM2 MAN1B1 UBXN11 MMACHC TCP1 TATDN2 PDIA6 IMPDH2

Decreased expression (4):
- COX20 (cytochrome c oxidase assembly factor COX20)
- BBIP1 (BBSome interacting protein 1)
- KDELR3 (KDEL endoplasmic reticulum protein retention receptor 3)
- ZFP36L2 (ZFP36 like 2 zinc finger CCCH-type)
